# LJP009 A549 24H-CGP-60474-0.37

Organism: Homo sapiens
Source: Enrichr library LINCS L1000 Chem Pert
Set type: genes differentially expressed after treatment with a drug or compound
Resource: https://clue.io/

Up-regulated or higher (107):
MEF2C, ISG15, FOSB, MUC16, CADM1, XPNPEP1, CCL5, EPAS1, COQ8A, ABCC5, TRBC1, VWA5A, SSR4, ERBB4, TKTL1, CEP70, PTGS1, CES1, RARRES2, EXPH5, CTSK, FMO2, GRN, PDE4DIP, IFI6,
G0S2, STC1, ORM1, TYROBP, DPT, NMU, GFOD1, CYP2J2, AQP9, FGFR3, IFIT1, THBS2, TTC3, HMGCS2, LAMP2, CAPG, CPB1, MEIS2, STK10, BTG2, RBP1, NR4A2, VNN1, MAOA, H2BC4,
GPM6A, IL1A, IFITM2, FOXF1, TIMP3, MN1, COL1A2, IL7R, CD3D, LAMP3, TNNC1, IRF6, GPNMB, HEG1, APOC2, COL3A1, HTRA1, HSD11B1, CPE, ZFPM2, NR4A1, HLA-DQB1, IFITM3, ITM2A, OLR1,
EIF5A, FABP4, BSG, FBN1, GAGE3, EGR1, IFITM1, SPARC, ADH1B, F3, CD52, PCK1, HLA-DQA1, RTN1, ATF3, CDKN1C, KCNMA1, CLC, DSP, DKK3, BHLHE40, SPON1, HLA-DPB1, ZSCAN18, ADAMTS1,
ACKR3, RAB11FIP1, CBS, APLP2, TXNIP, GPX3, WNT5A

Down-regulated or lower (76):
NRIP1, MARCKS, DDIT4, HMOX1, RPL36AL, PKM, ZFP36L1, MELK, KIF14, SERPINB3, BAG3, BLMH, RAE1, POLE2, PDLIM5, LXN, RARRES1, AURKA, DNAJB1, JMJD6, PUF60, CA12, IMP3, CHORDC1, DLGAP5,
OPN3, RNPS1, UBE2C, FBL, NUP98, CRIP1, NOP16, GSPT2, HSPH1, CALML5, CDC20, GRWD1, ATP1B1, CEACAM6, AKAP1, DKK1, STOM, CSGALNACT1, TOP2A, SERPINB4, TBL1X, IGFBP4, HMGCS1, ALDH3A1, TM4SF1,
MTUS1, HPGD, MRPS2, CCNB2, DDX39A, KRT10, KPNA2, PCNA, HOXC6, NOL11, SLC22A3, DNAJA1, USP22, VAPA, HSPA1A, GPX2, TYMS, MRPS12, NOP56, CLTC, TXLNA, AKR1B10, TIMM9, AMD1, GLOD4,
SLC6A14
